Gene list: Sulfisoxazole_LS 180
Species: Homo sapiens
Database: Harmonizome dataset Tahoe Therapeutics Tahoe 100M Perturbation Atlas
Description: Sulfisoxazole perturbation in LS 180 cell line (Tahoe Therapeutics)
Set type: drug perturbation
Association: gene-drug perturbation associations by differential expression of gene following drug perturbation
Measurement: gene expression by RNA-seq

Increased expression (100):
- FAT1 (FAT atypical cadherin 1)
- LMO7 (LIM domain 7)
- DSPP (dentin sialophosphoprotein)
- SPTBN1 (spectrin beta, non-erythrocytic 1)
- RPL4 (ribosomal protein L4)
- MUC6 (mucin 6, oligomeric mucus/gel-forming (gene/pseudogene))
- HSP90AB1 (heat shock protein 90 alpha family class B member 1)
- RPS12 (ribosomal protein S12)
- EZR (ezrin)
- EEF2 (eukaryotic translation elongation factor 2)
- ATP1B1 (ATPase Na+/K+ transporting subunit beta 1)
- MACF1 (microtubule actin crosslinking factor 1)
- MYO1E (myosin IE)
- RPS2 (ribosomal protein S2)
- VEGFA (vascular endothelial growth factor A)
- MUC13 (mucin 13, cell surface associated)
- MUC5B (mucin 5B, oligomeric mucus/gel-forming)
- LOC102724023 (glutamine amidotransferase class 1 domain containing 3B)
- MYH9 (myosin heavy chain 9)
- CEACAM5 (CEA cell adhesion molecule 5)
- SOX9 (SRY-box transcription factor 9)
- PPP1R15A (protein phosphatase 1 regulatory subunit 15A)
- AREG (amphiregulin)
- SRRM2 (serine/arginine repetitive matrix 2)
- JUN (Jun proto-oncogene, AP-1 transcription factor subunit)
- ENO1 (enolase 1)
- RPL3 (ribosomal protein L3)
- ITGB4 (integrin subunit beta 4)
- RPS3 (ribosomal protein S3)
- UBC (ubiquitin C)
- PRRC2C (proline rich coiled-coil 2C)
- RPS18 (ribosomal protein S18)
- PLEC (plectin)
- ONECUT3 (one cut homeobox 3)
- ASPH (aspartate beta-hydroxylase)
- HSPA8 (heat shock protein family A (Hsp70) member 8)
- KLF5 (KLF transcription factor 5)
- TPM3 (tropomyosin 3)
- LOC112694756 (uncharaterized LOC112694756)
- ITGA2 (integrin subunit alpha 2)
- CALR (calreticulin)
- PKM (pyruvate kinase M1/2)
- TNFRSF21 (TNF receptor superfamily member 21)
- CLCN3 (Cl-/H+ antiporter 3)
- SLK (STE20 like kinase)
- MED13 (mediator complex subunit 13)
- SPTAN1 (spectrin alpha, non-erythrocytic 1)
- KCNK1 (potassium two pore domain channel subfamily K member 1)
- LAMA4 (laminin subunit alpha 4)
- NCOR2 (nuclear receptor corepressor 2)
- BMP4 (bone morphogenetic protein 4)
- SLC2A1 (solute carrier family 2 member 1)
- EEF1A1 (eukaryotic translation elongation factor 1 alpha 1)
- AFF1 (ALF transcription elongation factor 1)
- SRRM1 (serine and arginine repetitive matrix 1)
- RPL26 (ribosomal protein L26)
- RPS27A (ribosomal protein S27a)
- QSOX1 (quiescin sulfhydryl oxidase 1)
- RPS15A (ribosomal protein S15a)
- GOLGB1 (golgin B1)
- PLAUR (plasminogen activator, urokinase receptor)
- PRSS3 (serine protease 3)
- ANKRD12 (ankyrin repeat domain 12)
- EMP1 (epithelial membrane protein 1)
- NUMA1 (nuclear mitotic apparatus protein 1)
- ABHD2 (abhydrolase domain containing 2, acylglycerol lipase)
- EIF3A (eukaryotic translation initiation factor 3 subunit A)
- CLDN4 (claudin 4)
- B2M (beta-2-microglobulin)
- DHFR (dihydrofolate reductase)
- CYP3A5 (cytochrome P450 family 3 subfamily A member 5)
- TLN1 (talin 1)
- FLNB (filamin B)
- PIGR (polymeric immunoglobulin receptor)
- FTH1 (ferritin heavy chain 1)
- APLP2 (amyloid beta precursor like protein 2)
- ARHGEF12 (Rho guanine nucleotide exchange factor 12)
- SOX4 (SRY-box transcription factor 4)
- ZFP36L2 (ZFP36 like 2 zinc finger CCCH-type)
- TMF1 (TATA element modulatory factor 1)
- ST3GAL1 (ST3 beta-galactoside alpha-2,3-sialyltransferase 1)
- PRRC2B (proline rich coiled-coil 2B)
- ENO2 (enolase 2)
- APP (amyloid beta precursor protein)
- LIPH (lipase H)
- TMEM45B (transmembrane protein 45B)
- ARHGAP21 (Rho GTPase activating protein 21)
- HLA-A (major histocompatibility complex, class I, A)
- MYL6 (myosin light chain 6)
- PTPRF (protein tyrosine phosphatase receptor type F)
- LRRFIP1 (LRR binding FLII interacting protein 1)
- HGS (hepatocyte growth factor-regulated tyrosine kinase substrate)
- CRIM1 (cysteine rich transmembrane BMP regulator 1)
- LAMC2 (laminin subunit gamma 2)
- SUPT6H (SPT6 homolog, histone chaperone and transcription elongation factor)
- TGFBR2 (transforming growth factor beta receptor 2)
- SET (SET nuclear proto-oncogene)
- DUSP4 (dual specificity phosphatase 4)
- CEMIP2 (cell migration inducing hyaluronidase 2)
- SEPTIN9 (septin 9)

Decreased expression (100):
GAPDH HSPA5 NPSR1 TPT1 GPHN SLC7A11 GMDS TMSB10 RPLP0 RPS24 PABPC1 RPS23 RPL35A HSP90B1 RAB1A RPS25 IARS1 AGR2 PTMA HMGA1 RPL8 CD46 SETD5 RPL12 RPL34
ANXA2 RPS21 BCAT1 ALCAM GFPT1 S100A6 RPS6 RPS19 RPLP1 AGAP1 HSPD1 VDAC1 NALF1 RPL27A ANKRD10 CASK RPL11 ACTG1 VCL GRIN2B RPL7A FNDC3B MSI2 TFRC PDIA3
DLG1 FAM13A TNFRSF10B RPL38 RPL19 USP3 PDE4D MDM2 GARS1 NFIA MARCHF6 RPS16 RPLP2 MED13L SBF2 PNISR DENND1A PUM2 RAP1B CNOT2 EIF4G2 RPL32 S100A9 FHIT INSIG1
DEK IER3 COG5 WAC EIF3E LGALS4 GSTP1 HSD17B12 TBL1XR1 PPARG MON2 LRBA TMEM123 APBB2 ANKRD17 FTL SEC24D CAPZA1 MECOM S100P POTEF RAB3GAP1 PCNP MORF4L2 RPL7
